Organism: Homo sapiens
Source: Enrichr library LINCS L1000 Chem Pert
Set type: genes differentially expressed after treatment with a drug or compound
Resource: https://clue.io/

Up-regulated or higher (51):
ACLY, ACOT9, ACTL7A, ADCY9, AKR1C1, ALG12, ANK2, ARID3B, ARSD, ATXN7L1, BET1, BLOC1S1, BMAL1, C5, CDC40, CPNE6, CPOX, CRB1, CTAGE1, CXCR1, DOCK9, DSG2, EHD2, FAM215A, FBXO5,
FN1, GABBR2, GM2A, GNAT1, GRM4, GTPBP4, GYG2, HDGFL3, HGD, IFT81, IGHM, ITGB5, KAZN, KIF17, LDHC, LHX1, NOTCH1, NRP1, NUBP2, OLFML2B, PIGF, PSMD10, RRN3, SPAG1, USP1,
ZNF132

Down-regulated or lower (27):
XYLB, LRPAP1, SCP2, PMVK, DUT, WASHC3, AQP1, ADM2, ZNF148, KDELR2, ELOC, KRT8P12, RAP2A, SASH3, APOE, LINC00115, STX1A, HNRNPL, PTPRF, ITSN1, HEY1, HNRNPF, RUFY3, GORASP2, DNAH9,
HMGA2, TANC2

Set: CPC019 HA1E 6H-BRD-K34974324-10.0
